Organism: Homo sapiens
Source: Enrichr library Sciplex Drug Perturbation Signatures 2025
Set type: genes differentially expressed after treatment with a drug or compound
Resource: https://jaspar.elixir.no/

Up-regulated or higher (500):
ZFAND3 EIF4EBP1 EIF2AK4 ZKSCAN1 RNF111 ARHGAP29 EXOC6 H1-10 CNIH4 TRIB3 WAPL FBXL2 GMCL1 MEGF8 ATG9A NUB1 STK39 SLC38A10 RNF19A KRT8 ACTR1A NR2C1 KHSRP TMEM230 ASCC3
ZNF281 POU2F1 DHCR24 RTN4RL2 MTHFD1L SOS2 COL4A5 RTN4 PON2 PRSS23 FAM135A H6PD WDFY1 NEDD9 EGLN1 SERF2 MMAB TEAD1 RPS4X IL1R1 ALDH3B1 ITGA6 TM9SF3 FAT1 SCAF1
PTMS TSC22D1 TSPAN9 ABHD3 ARHGEF3 ARMH1 SPTBN1 TNPO3 CENPB TM4SF20 CHKA CNN2 AP3D1 ABLIM1 RHBDD1 YWHAB CLU CEP290 TOM1L1 TMEM135 ECH1 TAX1BP1 AKR1A1 CACNA1D ARHGAP35
RPL39 USH1C RHOBTB1 SH3RF2 SEMA3C HSPG2 PRKCA AGFG1 MARCHF7 ATG10 EPN2 LLGL2 NPC1 ATG5 SAMD8 PDE3A RORA RAB3GAP1 VPS53 SH3RF1 ZBTB38 ORAI2 ELP4 IL6ST HERC4
TM7SF2 MYCBP2 SCD LIMCH1 PHLPP1 ZMYM4 ARMH3 NUDT9 ACACA SLC38A1 SLC2A3 RPS6KA3 WWC1 GOPC USO1 USP47 SREBF2 SYNE2 DENND5B R3HDM1 STRBP DCBLD2 HOOK2 B4GALT5 BLVRB
CNNM2 PYGB SH3KBP1 GALNT1 CXXC1 KCNT2 PCMT1 RDX BAZ2B EXOC4 NRCAM MSI2 ZNF236 ZZEF1 CRLF3 NBEA SLA2 NFIB PRSS3 NCKAP5 S100A4 TAC4 PDS5A SLC67A1 DENND1A
PARP14 UNC5D RPL6 HM13 FADS2 HEATR5A CPNE4 MMP24OS AUH MAP4K3 PRKRIP1 EYA4 USP15 DCDC2 RFX7 GSK3B ITPRIPL2 MYO1B DUSP16 PTEN MYOF FLNA EIF4E RBL2 WNT7B
ASAP1 CNKSR2 NEBL SMARCA4 TLE1 CST3 LRMDA BMPR2 PRXL2A ATP6AP1 AKIRIN1 VSIG10 ZFHX3 METTL15 RAD51B LGSN ARHGAP11B CLTC MYO1E BNIP3L IKBKB PCCA ROCK1 COL5A2 UBL4A
TMBIM6 PRAG1 SETD7 HORMAD1 FAM107B PCED1B SCFD1 PLCB4 NPEPPS GALM RAB6A COL4A6 GOLGA4 APTX TMEM68 CLOCK COX4I1 PRRC2C CRTC3 RARRES1 SPRED2 CBFA2T2 RAPH1 ABCA1 LACTB2
LRRC23 DENR MYLK ABTB2 ATF4 CAPN2 CENPE SNX8 DNAAF9 JARID2 SLC2A6 AIG1 IDH1 ZSWIM6 ATG4B NEK1 WWP1 ARHGAP21 TM4SF4 PITPNC1 KMT2E TTC19 KRT19 ACTR2 HNF1A
SCAPER CD151 ETFB FASN SCML2 FEZ2 FNBP1L TGOLN2 IMMP2L GPRIN3 CXCL5 SEPTIN11 DYNC2I1 AMBRA1 OGDH GOLGB1 RPLP0 RABAC1 TMEM65 CACUL1 DCAF5 GCNT2 NRDC GART CAMK2D
ZNF276 SPATS2L THSD4 ANKIB1 MBOAT7 PEAK1 RNF43 CIAO2A CLPP CYTH3 RAB1A PAPPA PIGN TGFB2 SBF2 ROCK2 CELF1 INPP4B SREBF1 AGR2 NTRK3 LARP1 PDE4B PRKACB DNAH14
FKBP10 ANXA1 EML2 CKAP4 LRRC20 MED13 MKLN1 MFSD6 PUM2 CD99L2 VPS54 S100A6 LPGAT1 TCAF1 GOLGA2 BABAM2 ZFAND5 RBPMS ATP5F1B COL4A4 DENND1B PHLPP2 USP9X PPP1R21 PA2G4
GOLGA3 ST3GAL5 AHI1 PSD3 DHCR7 LRRFIP1 BMP6 WDR1 DPP8 PIBF1 KRT7 EPS15L1 FBXO22 DPYSL2 ULK2 ACTN4 TCF7L2 RBMS1 LARGE1 ALDH1A1 GULP1 CLPTM1 PIR JOSD2 HIBCH
KMT2C MARK2 HADHA RPS24 FCHSD2 MCMBP PHTF2 VEZT HSD17B12 MUSK STAM2 IGF2BP3 MTPN ADAM10 CSGALNACT1 AAK1 RAPGEF1 MB21D2 ADNP STAT1 PDE10A SWAP70 SDK2 PRKAG1 PCNX2
CPEB4 DOCK6 MACF1 GPC6 MAP3K2 DENND6A OPN3 MGAT5 FMNL1 TESC KRT81 CASK CLMN CDK12 CMTM4 ELF3 UIMC1 CYRIB NRG2 SLC38A6 TMSB10 MARK3 CYBA RPS14 CEP112
DMXL2 UBE2H AARS1 ANKRD30A SEC63 SPECC1 PPP4R3B MAP3K8 SLC22A3 SLC44A1 SP3 ENTPD4 GTF2IRD1 VPS13B NPAS2 TBC1D5 NSD3 B2M N4BP2L2 DNAJB14 PRKD2 PCLO CARS1 TCF12 ELOVL6
MORC4 HTATIP2 RFX3 FBXW7 KRT18 SARS2 ID1 ZNF644 PHYKPL SCAI MAPK1IP1L MAVS SLC25A2 FDPS MAP2K2 CCDC57 CORO1B RPL5 STK24 ACSL3 RHOQ NME1 WDR11 SLCO3A1 MLXIP
SHANK2 MAML3 DOCK3 USP53 MDM2 RAD23B NLK SAMD5 SSH2 HGD CRIM1 PDSS2 MAP7 MAP3K13 GABRB3 FGD4 ATP5F1C PARD6B CEACAM6 MBD5 WDFY2 HADHB PHGDH BASP1 CPSF3
NUMB UGDH FAM219A GMDS ACLY PROCR HSPB1 FBXO46 ACYP2 TFCP2L1 SDC1 ALG13 RHBDD2 SLC7A11 CD63 CHORDC1 DDI2 SH3D19 FPGS SYT1 FAU EEF1B2 ATG7 ANKRD13C PLSCR1

Down-regulated or lower (500):
RBM39, NBEAL1, EXOC6B, ARHGAP32, WDR72, RBMS2, FN1, ZFP36L2, RNASE3, WWOX, CHD9, RBBP4, NDUFS8, PRPF8, VAC14, DENND4C, MAU2, FOXN3, DDX46, LAMA5, TUBA1B, BRK1, NFE2L2, GATAD2B, AKAP13,
EPHX1, TGIF1, MGST1, RNASE12, EML4, KPNB1, HSP90AA1, AVL9, HMG20A, USP36, REPS1, FANCA, SREK1, DBF4B, NFATC3, NKTR, FNDC3B, HEATR5B, DHX9, CAMK1D, ANP32A, GPCPD1, TBC1D8, DSTN, TOM1L2,
THRAP3, TUSC3, PM20D1, HNRNPD, BICD1, TULP4, MCU, NAP1L1, C2CD3, TANC1, RPS6, LDHA, RNF138, PLOD1, SLC38A2, NUP107, ROBO1, TPM4, KIF13B, ESYT2, TUBGCP5, LRP10, GEN1, WWTR1, POLR1A,
ARFGEF2, HSP90B1, ARL8B, ATAD2, NQO1, TRAM1, MIS18BP1, AKT3, ITGB1, VCP, SLC39A11, GSPT1, CEP350, EIF3A, ARHGAP5, ITFG2, PACSIN2, LTBP3, DNAJC11, MEIS3, RHPN2, RBL1, KDM4C, ZNF496, ETNK1,
MBNL1, DOCK1, CNTN1, RNF213, ARID1B, MAP3K14, TFCP2, NUDT19, XPO5, ASH1L, SFPQ, RABL6, PRKCSH, GPX2, RCOR1, SGMS1, RAB7A, ZBTB20, JUP, TCF20, MICAL3, SRRM2, PKM, SKIL, TACC2,
KAT6B, RPSA, ADIPOR2, RSL1D1, MBTD1, PLCH1, MYL12A, SMCHD1, DAPK1, PTCD3, RECQL, NUP160, CYP20A1, FGA, PRPF3, PMEPA1, TIMM50, PTBP1, TMTC3, EXT1, CCT4, YY1, MAGT1, RALY, BAZ1A,
SCAF8, HACD2, MYO19, SYNRG, SBNO1, ZFYVE9, GGA2, PDIA6, DHX57, CBX5, RBM47, TMEM245, MRRF, UBE2Z, NUFIP2, CNKSR3, THSD7A, NSMCE2, PDGFD, CALR, EPC2, EPB41, NEDD4, TP63, EEIG1,
PRKDC, MYADM, LPAR1, ALDH3A1, NMT1, TMTC2, RHOA, CENPK, SEPTIN6, LRP12, PABPC1, SOS1, ANXA2, CYFIP1, PPP1R12A, FBXL18, GGNBP2, FBXO21, SH2D4A, TMED3, TMEM41B, DCAF6, YWHAQ, TRA2A, SLC35F3,
HSPA8, DHRS3, TNRC18, ZNF518A, DOCK5, GRAMD1B, SAE1, HP1BP3, CLSTN1, SLMAP, TAOK1, MED29, TNRC6B, AKAP9, SRBD1, HDAC8, RALGAPB, FTO, HACD3, HCFC1, TPR, BMPR1B, TRAP1, MON2, COL18A1,
BHLHE40, SMC4, RNF115, RC3H1, ASPH, PITRM1, RPS6KB1, NUCKS1, EIF3K, PIGL, CDR2, GLYR1, TTC6, STAT3, NUP153, AATF, KDM3B, ECHDC1, BPTF, IGF1R, YWHAG, USP34, GPRC5A, SLC12A6, TFPI,
RBM6, IRS2, CENPP, SEPTIN9, TXNDC15, TGFBR2, CPEB3, CTBP2, TMOD3, PER2, CCND3, PDIA3, FBXL20, FAF2, CELSR1, ELMO1, RRBP1, NAMPT, E2F6, FUT8, SND1, KLF3, EMC10, LGR4, GRAMD1A,
UBE2O, OPA3, RSPO3, PCDH9, EHBP1, UBE2D3, UBE3C, SLC25A3, MCM4, TXNRD1, PAFAH1B1, BICC1, UGGT1, FANCI, DYNC1H1, RSRC1, GNB1, ZNF704, BOD1L1, DCAF1, PAN3, PHC3, AKR1B10, CSTPP1, CUEDC1,
TET3, GAREM1, NCOA3, HERC1, ASPM, PLEC, ERC1, CDK17, TMEM87A, BRCA1, FUS, ATP1B1, PAQR5, RAB33B, AOPEP, TAF3, RERE, HERC2, LARS1, METTL8, PPIG, VPS51, FOSL1, PRKRA, ATXN7L1,
SART1, CPLX2, TNPO1, MACROD2, RAB10, ABCC1, PNPT1, CD55, GCLC, PLCB1, CANX, TAF1, RBM3, MLLT10, MISP, MEGF9, PPP6R3, CA12, MYO10, UTRN, IFT140, FGG, NCOR2, SHLD2, MORF4L1,
FBL, RB1, CNNM1, METTL16, ERC2, ZNRF3, NDUFS4, RNGTT, ADAMTS10, RFWD3, RPLP2, OLA1, RPN1, RARS1, GBE1, BTBD7, EPS8, GSR, LRBA, PTMA, NEDD4L, EIF2AK3, PUS7, BTBD9, ARHGAP18,
MYO9A, DDX56, EHD2, CCNF, PRRC2B, ETFA, SQSTM1, ZSCAN5A, PTPN2, MTUS1, KIF11, MKI67, FGD6, ASXL1, SIPA1L3, ATP2A2, ILF3, PRKCE, EGFR, PPP2R3C, SMG6, RIOK3, SMIM44, PALLD, CCND1,
MUC5AC, CREBBP, RPL32, VAV3, QKI, MRPS18B, TPI1, DROSHA, KIF1C, FARS2, PPHLN1, PPP3CA, ARHGAP24, RSU1, MBD4, PCBP2, MCM10, SLC2A13, RPS16, NFAT5, NOP56, ARL15, PCYOX1, TFB2M, TNS3,
ARHGAP26, EVA1C, PTK2, DKK1, FCGBP, ERGIC1, ATAD5, RPL29, ENO1, PSMD5, LIN9, GAPDH, CALU, RAP1B, SERINC5, ZC3H14, SMAD3, LRPPRC, CEBPZ, POLR2A, NOP58, HDLBP, EFNA5, MRTO4, FAF1,
SETBP1, ABCC3, RGS3, CEP128, DDX52, DNMT3A, SENP6, CP, PTPRK, EPB41L1, APP, YWHAE, KANSL1, SLC23A1, DNAJC5, RANBP17, KHDC4, BIRC6, MGST2, CCNY, ELOF1, PSMF1, FBXO17, MCM8, CACNA2D1,
KNTC1, EXT2, NRDE2, MAGI3, LUC7L, ARRB1, YWHAZ, RPS29, SAMD4B, HPCAL1, NR3C1, CNTNAP3B, HELZ, CAP1, GOLM1, TENT2, DNAJC16, WDR62, RHEB, THADA, MCPH1, KIAA1958, CYP24A1, EZR, KYNU

Set: A549 GLESATINIB(MGCD265) 10UM 24H
